Organism: Homo sapiens
Source: Enrichr library L1000 Kinase and GPCR Perturbations
Set type: genes differentially expressed after knockdown, knockout, mutation or overexpression of the named gene
Resource: https://clue.io/

Up-regulated or higher (300):
AAMDC, ABCC5, ACADS, ACSBG1, ACTL6B, ACYP2, ADAMTS13, ADGRF1, ADO, ALDOB, ANAPC2, ANGPTL2, AP2S1, APC2, APH1A, ARHGAP24, ATF7IP, ATP6V1C1, ATP6V1G2, ATXN7L1, BAHD1, BICRA, BRD3OS, BRD7P3, BTBD7,
BTG2, BTNL3, CACNA1A, CASP10, CASZ1, CBLB, CCDC15, CCDC40, CCDC92, CCL27, CD70, CDK5R1, CEBPZ, CEP152, CFAP45, CHN2, CHST8, CLIC1, CLTB, CNPPD1, COL16A1, COQ8B, CPEB3, CPLX2, CPN2,
CRYBB2, CSNK1G1, CUBN, CYP51A1, CYTH3, DCTD, DDX42, DDX49, DHDDS, DHX16, DHX32, DNAH7, DNAJB2, DNAJB4, DNMT3B, DRD2, DUSP7, EAPP, EBAG9, EEF1G, EEF2KMT, EFR3B, EHD4, EIF4EBP2, ELP6,
ENTPD7, EPB41L1, EPCIP, EPS15, ERCC2, ERLIN2, ERP44, ESR1, ETF1, ETV3, ETV6, FAM117A, FAM120C, FAM86C1P, FFAR2, FKBP1B, FLCN, GABRB1, GABRG2, GADD45A, GATB, GBX2, GCNT2, GEMIN7, GP9,
GPER1, GPR143, GPR45, GPR85, GRB10, GRTP1, GSTM1, H1-5, H2AX, H4C8, HDAC11, HERC6, HES1, HLA-F-AS1, HMGN5, HOXC5, HRH1, HSD17B1, HSD17B7, IARS1, IFNAR2, IFT122, IFT27, IL5RA, ILKAP,
INPP5K, INSIG1, INTS1, IP6K1, ITGA2B, JMJD1C, KATNB1, KCNG2, KCNH1, KCNJ9, KIF26B, KIFC1, KLHDC2, KRT19P2, KRT33A, LAMB4, LARP7, LCMT2, LGALS9, LINC00260, LINC01711, LOC100506162, LOC220077, LOC400084, LONP2,
MAD2L1BP, MAL, MAST2, MGAT2, MMP15, MMS19, MRPL2, MRPS11, MRTFA, MUL1, MXRA8, MYO7B, MYT1, MZF1, NAGK, NECAB2, NECTIN3, NFIB, NFX1, NIPBL, NOL7, NOLC1, NOS3, NSDHL, NTRK3,
NUDT4, NUDT7, OPRK1, OR1F2P, OR7C1, OR7E47P, OTUD3, OTUD4, OXLD1, PAN2, PCDHB1, PCDHB13, PDCD11, PDE4C, PEX13, PGCKA1, PHF20L1, PHTF1, PIGB, PLEKHA8P1, POLL, PPIEL, PPP1R2C, PRB3, PRDM12,
PREB, PRSS22, PTCRA, RAB1B, RABGAP1, RAI14, RAP1A, RAP1GAP, RCC1, RERGL, RIN3, RNF38, RPL13, RPL23A, RPL3, RPL32, RPL35A, RPL6, RPL7A, RPL9, RPN1, RPS25, RPS27, RPS2P45, RREB1,
SATB2, SBNO1, SCAPER, SCIN, SCYL3, SEC14L1, SEC22A, SEC23IP, SHC3, SIPA1L1, SLAMF7, SLC16A6, SLC33A1, SLC36A1, SLC37A4, SLC52A1, SLC6A15, SLCO1C1, SMAD6, SMARCA2, SMPD3, SMYD3, SNAP23, SNAP25, SNAP91,
SNAPC2, SNRPB2, SPACA1, SPATA2L, SPTAN1, ST3GAL4, ST3GAL5, STAM2, STAP2, STX6, STXBP2, STYK1, SV2B, SYNRG, TASP1, TCEAL2, TCHH, TFE3, TIAL1, TIAM1, TMEM50A, TMSB10, TRAK1, TRAPPC6A, TRIM2,
TRPV6, TTLL1, TTLL7, TULP1, TULP3, TXNIP, UBE3B, UBXN7, UGGT2, UPF2, VSX1, WBP2, WDR25, WDR5B, WIPI2, XRCC4, YIPF2, YJU2B, YWHAQ, ZC3H7B, ZFP2, ZFP37, ZNF16, ZNF280B, ZNF813

Down-regulated or lower (300):
ABCF2, ACAT1, ACTL7B, ADAM20, AGXT, ALOX12, ALOXE3, AOC3, APIP, ARHGEF11, ARMCX4, ATF7IP2, ATN1, ATP2B3, ATP7B, B4GALT7, BAD, BEND5, BRCA1, BRIP1, BSN, BUB1, C13ORF41, CABP2, CADPS,
CCDC28B, CCDC81, CCL20, CCL7, CCT2, CDCA8, CDHR1, CDKN2D, CENPN, CENPT, CFAP68, CHAC1, CHEK1, CHRD, CHRNA6, CLDN9, CLDND1, CLEC4E, CNOT4, CNTFR, COLEC10, COPS3, CPNE7, CREG1, CSF3,
CUL1, CYP2C19, DDX1, DECR1, DEGS1, DELEC1, DHFR, DKFZP434A062, DNM1, DNMT1, DONSON, DPYS, DTL, DYNLT1, E2F1, E2F4, EID1, EIF4E, ENOPH1, EPB41, EPB42, EPO, F2, FAM110D, FAM204A,
FANCG, FANCI, FCAR, FETUB, FGF16, FGF6, FGL1, FIBP, FOXC2, GABBR2, GAPDH, GARNL3, GCM2, GFOD3P, GID4, GIPR, GJA9, GLRB, GPLD1, GPR137, GPR15, GPR22, GPR37, GRIK1, GTF2A2,
GYS2, HAB1, HES2, HLA-DOA, HMMR, HRH4, HSPA6, IFNA1, IFRD1, IL12RB1, IL15, IL9, ING2, INPP4A, INTS11, INTS14, IQCB1, ISOC1, JAG1, KCNK7, KCNQ3, KIF15, KNL1, KREMEN2, KRT37,
KRTAP1-3, KRTAP2-4, KRTAP9-9, KYNU, LAMC2, LAPTM5, LBR, LBX1, LINC00588, LLGL2, LMAN2, LOC100287483, LRRC41, LRRC75B, LTB4R, LYPLA2P1, MAP3K9, MAPK1IP1L, MARCKSL1, MBL2, MCM6, MDFI, MEAK7, METAP2, MPIG6B,
MPPED1, MUC8, MYOG, NASP, NCKIPSD, NCOR1, NDUFA5, NEUROG2, NINJ1, NISCH, NOL6, NRF1, NRL, NUP58, NUP62, NUP62CL, NUP85, NUP88, OR2F1, OXCT1, P2RX7, P2RY1, PBOV1, PCDHB17P, PCDHGA1,
PCNX4, PCSK7, PDE6H, PDGFB, PDLIM3, PHLPP2, PITPNM3, PLOD3, PMCHL1, PML, POLG2, POLRMT, POT1, PPP2CB, PPP2R5A, PRDM4, PREX2, PRIM2, PRKAG2, PRR5L, PSMD12, PTCD1, PTTG2, QPRT, RAB40C,
RABGGTB, RANGAP1, RAP2C, RBMY2FP, RFWD3, RFX3, RGS13, RIMS1, RRP15, RRP8, RUNX2, SAMD4B, SBF1, SCAND2P, SCARB2, SCCPDH, SCN2A, SCN2B, SCRIB, SECISBP2, SEMA7A, SENP7, SERPINB13, SH3BP1, SH3GL3,
SIGIRR, SIRT6, SLC22A6, SLC25A32, SLC4A10, SLC67A1, SMARCD2, SMO, SMU1, SNPH, SOCS1, SOSTDC1, SOX15, SPATA2, SPR, SPRED2, SRSF11, STAP1, SYPL1, TAF5, TAF6L, TAS2R16, TAS2R7, TCF3, TCF7,
TCP10L, TECTA, TEF, THOC7, THRA, TIMP2, TIPARP, TIPRL, TLE1, TLE4, TLK2, TMEM121, TNFAIP2, TNFRSF10D, TNFSF11, TNP2, TOM1L2, TOR4A, TPM1, TPRA1, TPSG1, TRIM31, TRO, TSSK1B, TUT4,
TXLNG, TXNRD1, UBE2D3, UBE3A, UBE3C, UCP1, ULK4, USH2A, USP39, USP49, WNT6, XIAP, XRCC6, ZBTB7B, ZCCHC4, ZIC4, ZNF212, ZNF223, ZNF277, ZNF407, ZNF674, ZNF80, ZNHIT6, ZSCAN12, ZZZ3

Set: TAAR9 knockdown 96h PC3
